# 14d CLM

Organism: Rattus norvegicus
Source: Enrichr library TG GATES 2020
Set type: genes differentially expressed in rat or human cells and tissues after a compound
Resource: https://toxico.nibiohn.go.jp/english/

Genes (233):
Lepr, Fcer1g, Mthfr, Rac2, Cavin3, Tkfc, P2ry2, Ro60, Klf2, S100a9, Fam89a, Dnajb1, H1f0, Nrep, Etfbkmt, Cd68, Cmya5, METTL7A1, Btg2, Cxcl10, LOC102553917, Alas2, Rcan2, INF2Q, Elovl6,
Dtx4, Pabpn1, Spidr, Mpzl2, Sds, Fasn, Acsm2, Cd163, Pik3r1, Ap1s2, Nceh1, Crppa, Nusap1, Usp18, Vps37b, GM13377, Elapor1, Il7r, Gas6, Pklr, Crot, Isg15, Resp18, Igfbp3, Ugt2a1,
Epha2, Il13ra2, Otub2, Gatm, Ttk, Jag1, Pkib, Prss32, Slfn2, Rhobtb1, Usp1, Cish, Ugt2b1, Ptprc, Oas1a, Rabl3, Tie1, Acyp2, Agpat3, Tbx3, Sltm, Pnpla3, Cdc25b, Il7, Nim1k,
Acly, Pde4b, Arhgap11a, Efna1, Gck, Me1, Nr1d2, Nr0b2, Slco1a4, Rdh5, Prc1, Acsl3, Cyp3a23-3a1, Fcna, Cyb561, Akr1c3l1, Plscr1, Rbm48, Wfdc21, Psmd14, Atp11c, Klf3, Acaca, Arrdc3, LOC100910558,
C10h5orf15, Cemip, Anxa3, Cxxc1, Clk1, Racgap1, Lypd8l1, C1qa, Slbp, Rrs1-ps9, Plvap, Cyp3a9, ZFP750, Fcgr3a, Wsb1, Rab40b, Alg1, Gstm7, Cotl1, Aqp11, Dapk1, Awat1, Akap8l, Clec4m, Aplp2,
Adgre1, Gpam, Fzd1, Tmem135, Bub1, Gsta3, Rgs16, Rprm, Amacr, Wee1, Cdca3, Rbm14, Herpud1, Plin3, Uba7, Smim1, AMD2, Ddah1, Dusp1, Lgals9, Acadsb, Abcc4, Tcf19, Hnrnpu, Fbxl17l1,
Pla2g4a, Syf2, Nqo1, Ca8, LOC100912093, Myc, Plau, Eif4e3, H6pd, Ubxn2a, Agmo, Fam117b, Cd53, Fbxo46, Rbm5, Zfp90, Dusp6, Rbm39, Trib1, Cimap1b, Dguok, Thrsp, Stac3, Vps13c, Sdr42e1,
Ube2c, Acsf2, Socs2, Cd5l, Mt2, Cdkn1a, Eci1, Coro1a, Slc34a2, Serpina7, Ddit4, Dtwd2, Cblb, Greb1l, Cyp8b1, Ahsp, Gatad2a, Ccnb1, Prune2, Acsm5, Ddit3, Sult2b1, Tnfsf13, Fgf21, Abca8a,
Top2a, Chodl, Hhex, Nt5e, Hes6, Slc38a3, Ctla2a, Usp2, Thoc5, Ca3, Ccl6, IGHM, Pdk1, Map4k4, Cyp26a1, Reep6, Ccnd1, Neurl1, Bet1l, Ca2, Ammecr1l, Ca1, Nr1d1, Spry1, Col14a1,
Pltp, Col1a2, Acmsd, Hsdl2, Zfp36l2, Gpr68, Cyp4a8, Trim25
